Organism: Homo sapiens
Source: Enrichr library LINCS L1000 Chem Pert
Set type: genes differentially expressed after treatment with a drug or compound
Resource: https://clue.io/

Up-regulated or higher (4):
- AURKA (aurora kinase A)
- BEND5 (BEN domain containing 5)
- ERVMER34-1 (endogenous retrovirus group MER34 member 1, envelope)
- ZNF91 (zinc finger protein 91)

Down-regulated or lower (28):
RPL18, ADD3, DKK3, RFX1, ZYX, NRIP3, CORT, ZSCAN12, ATP6V0E1, CELSR3, IL22RA1, RFPL2, SLC3A2, COTL1, DYRK1A, CDC14A, NRP2, SLC29A1, SSTR3, ZSCAN16, CORO2B, IL16, CEP85, PKLR, APMAP,
KAZALD1, ARFIP2, P2RY2

Gene set: CPC005 MCF7 6H-naltrexone hydrochloride-10.0
